Organism: Mus musculus
Source: Enrichr library RNAseq Automatic GEO Signatures Mouse
Set type: genes differentially expressed between conditions of a GEO RNA-seq study

Up-regulated or higher (250):
Nr1d2, Scarb2, Sncaip, Pdcd4, Nek8, Rbm22, Slc12a9, Rnf114, Rufy4, Erf, Nmnat3, Pigr, Wnk2, Fbxo32, Slc46a3, Plin4, 1600012H06Rik, Plekhg5, Dyrk1b, Klc4, Intu, Rora, Zfp282, Jmy, Vcan,
Pfkl, Llgl2, Dbp, Bri3, Ctns, Scaper, Iars2, Rgl3, Krt20, Ube2h, Trim3, Sptbn2, Ikbkg, Cln6, Rras, Hbp1, Hsf4, Tspan1, Fam13a, Cyth2, Pcmtd2, Hectd3, Atg9a, Acaa1a, Atp6v1g1,
Paip2, Klk1b11, Serpina3n, Ulk2, Narf, Tbc1d22a, Cep85, Abcg8, Cyp4f15, Crebrf, Elmo3, Magi1, Crat, Hyi, Rab3ip, Krt23, Prdm4, Miip, Pttg1ip, Cnnm3, Ribc1, Cdk2ap2, Aspscr1, Gabarapl1, Gpbp1l1,
Gm7334, Mt2, Gatd1, Itgb4, Ypel3, Fam76a, Parp12, Sun1, Klhdc3, Ly6c1, Ralgapa2, Pnp, Klhl24, Nme7, Cpt1a, Kansl3, Pik3c3, Prxl2c, C1qtnf4, Slc25a35, Plin3, Lox, Tmt1a, Spire1, Enpp1,
Prss8, Wee1, Thsd4, Fcho2, Eva1b, Nbr1, Phlda3, Calcoco1, Mtmr14, Porcn, Tsc1, Coq8a, Vamp8, Upf1, Hspb1, Coq9, B3galt4, Iqsec2, Pdk2, Fzr1, Slc6a9, Arhgef26, Esm1, Natd1, Cyp3a13,
Gatd3a, Prkab1, Tcp11l2, Pgm2, Fndc4, Rit1, Gucd1, Plppr2, Sulf2, Tef, Ctdsp2, Kifap3, Ip6k1, Lrrc20, Cstb, Pcdhga7, Ldaf1, Klc3, Flot1, Mad2l2, Fabp4, Cbx2, Reg3g, Lrg1, Fkbp10,
Mxd4, Ndrg1, Card19, Sdf2, Fam114a2, Tmem18, Bnip3l, Msh2, Mt1, Mgat4b, Atosa, Fnip1, Nt5c3, Traf4, Fut8, Gm21244, Prr13, Sanbr, Fdft1, Csrnp1, Atg13, Mkrn1, Cnppd1, Wdr45, Uvssa,
Klk1b8, Sbf2, Klhdc2, Apol7a, Arpin, Ift46, Naip2, Vps11, Acadl, D630039A03Rik, Frat1, Lgr4, Fbxl20, Ahcy, Selenbp1, Slc68a1, Castor2, Map1lc3b, Fam234b, Slc39a8, Cacna1d, Kng2, Sirt4, Stk35, Entpd3,
Arhgef16, Tyro3, Zkscan17, Dglucy, Rxra, Acbd3, Stk11ip, Hp, Tax1bp3, Tmeff1, Per3, Maf1, Fbxo31, Slc37a4, Rab40c, Lrp4, Rnase4, Slc17a5, Als2cl, Ccbe1, Prr15l, Kdsr, Pdpr, Pkp3, Dedd2,
Bckdha, Igsf8, Fam20b, Vwa5a, Rnf31, Idh1, Dock1, Parp10, Glb1l2, Wdr81, Rb1cc1, Grb7, Nln, Med11, Gm19680, Cldn4, Spp1, Hsdl1, Ablim2, Tagap1, Snai1, Klf11, Ccdc117, Tgfbr3l, Tlcd1

Down-regulated or lower (250):
Iglv3, Hmgb1-ps8, Slamf7, Pgap4, Tspan32, Rassf5, Parp8, Tff3, Atp1b3, Ighg3, Pkhd1l1, Hsp90aa1, Cnn2, Arhgap15, Cd52, Clca1, Ptprcap, Pla2g2d, Alb, Igkv6-23, Gcfc2, Nr4a3, Npas2, Gusb, Znhit2,
Dusp3, Igfbp5, Erdr1x, Muc13, Gbp5, Map3k5, Cyp2c70, Cd247, Eef1e1, Cd19, Iglc2, Tm4sf20, Cd74, Gimap1, Bop1, Septin1, Btnl9, Pdlim2, Hspb6, Gbp4, Ighg1, H3c3, Pcsk1, Ighd, Lgals2,
Itih4, Muc4, Klrk1, Mall, Dhrs9, Ciita, Ephb6, Gzmb, Epha5, Serpinb6b, Pkhd1, Top2a, Cxcl9, Lrrk2, Lck, Trbc2, Rpl27, B430218F22Rik, Cdh17, Gm12185, Glcci1, Siglecg, Cd160, Uhrf1, Kif18b,
Itpkb, Apold1, Lat, Cd22, H2bc3, Plcg2, Armcx2, Slamf6, Lax1, Gm8369, Atp2a3, Dynll1, Mgam, Prss32, Sp110, Apoa1, Ada, Cd37, Itga6, Mcam, Themis, Nol6, Gimap8, Smc4, Fat3,
Mtrnr2l7, Rasgrp1, Aqp8, H2-DMa, Pclaf, Irf8, Chst3, Zc3h12d, Igtp, Glipr1, H2ac15, Serpina3g, Il16, Mdn1, Rhof, Serpina1c, Pfas, Pam, Pou2af1, Cetn2, Kntc1, Akr1c14, Fcgbp, Tcea3, Pdia4,
Stk10, Serpina3f, Itgal, H4c1, Slamf9, Rbp2, Npc1l1, Trip13, Abtb2, Cryab, Cd2, Tnfrsf13c, H2ac10, Pglyrp2, Dock11, Actg2, Anxa10, Derl3, Sema3c, Rmdn3, H2-Aa, Hexb, Cd8b1, Creld2, Zfp831,
Kif5c, Kel, Fyn, Lypd8, Gbp6, Etv5, Alpi, Lrrn4cl, St8sia4, Kif4, Sacs, Kcnab2, Cd3g, Clic5, Ly6d, Gimap4, Arhgef6, Acap1, Bank1, Gzma, Bmal1, Des, Hkdc1, H2-DMb2, Socs5,
Plxna3, Hmcn2, Sptssb, Gvin3, Gimap6, Muc16, Tgtp2, Zap70, Iglc1, Farp2, Mylk, Snap25, Thy1, H3c8, Kcnk3, Gm43213, Ltb, Gbp2b, Adcy3, H3c4, Nkg7, Rasgrp3, Ighm, H2ac8, Blk,
Muc6, Trpv6, Itgax, Dab1, Traf3ip3, Spn, Cr2, Gli1, Il2rb, Mef2c, Stip1, Nuak2, Tuba1c, Dctd, Gpr18, Stat5a, Cyp1a1, Sprr2a2, Opn3, Pax5, Kcnip2, Fam167a, C4b, Xk, H2bc18,
Pld4, H2bc12, Cd5l, Esp6, H2-Ob, Ncr1, Stxbp6, Myh11, Arhgap30, Pds5b, Igkc, Nlrc5, Trim5, Gimap3, Ms4a1, Tm4sf5, Igsf9, Spon2, Septin11, Fcer2a, Nrxn2, Efcab14, Pvrig, Hsp90b1, Agr2

Gene set: Circrna Tissues Severe Pancreatitis GSE139173 1
Study: GSE139173
